CPC003 VCAP 24H-prunetin-10.0
Homo sapiens, Enrichr library LINCS L1000 Chem Pert

Set type: genes differentially expressed after treatment with a drug or compound
Resource: https://clue.io/

Up-regulated or higher (71):
ABCB6 ALOX5AP AOX1 ARHGAP19 ARHGAP22 ASB4 ATXN2L BAX BLK BMP7 BRD3OS BTF3 CAST CEP76 CLN8 COPS8 DENR DLEC1 DMAC2 DTNA EIF1AX ERG28 FPGS GABRR2 GCLC
GJB3 HACL2 HMGA2 HNRNPH2 HUS1 INO80B ITGA2B KCNK15 KLHDC8A MTCL1 NR0B1 NR0B2 OSBPL7 PAIP1 PGAM1 PGM5 POLR1HASP RPS6KB1 RRAGA SASH3 SEC22B SGF29 SH3BP5 ST6GAL1 TAX1BP1
TEX10 TM4SF1 TM9SF1 VAMP1 XK ZNF783 ZNF79 ZNF839 ZNF84 ZNF93 ZNHIT1 ZNHIT2 ZNHIT6 ZNRF4 ZP2 ZPBP ZRSR2 ZSCAN12 ZSCAN16 ZYX ZZEF1

Down-regulated or lower (65):
- ACSL1 (acyl-CoA synthetase long chain family member 1)
- AKR1C1 (aldo-keto reductase family 1 member C1)
- ALDH6A1 (aldehyde dehydrogenase 6 family member A1)
- APEH (acylaminoacyl-peptide hydrolase)
- APOC4 (apolipoprotein C4)
- ARHGAP28 (Rho GTPase activating protein 28)
- ARHGAP33 (Rho GTPase activating protein 33)
- ARHGAP35 (Rho GTPase activating protein 35)
- ARHGEF2 (Rho/Rac guanine nucleotide exchange factor 2)
- ASGR2 (asialoglycoprotein receptor 2)
- ASIC3 (acid sensing ion channel subunit 3)
- ASMT (acetylserotonin O-methyltransferase)
- B4GALT7 (beta-1,4-galactosyltransferase 7)
- BCL2L11 (BCL2 like 11)
- BEX4 (brain expressed X-linked 4)
- BGN (biglycan)
- BMP2 (bone morphogenetic protein 2)
- BNC2 (basonuclin zinc finger protein 2)
- BRCA2 (BRCA2 DNA repair associated)
- C8A (complement C8 alpha chain)
- CACNA1A (calcium voltage-gated channel subunit alpha1 A)
- CALR (calreticulin)
- CAPRIN2 (caprin family member 2)
- CASKIN2 (CASK interacting protein 2)
- CASP10 (caspase 10)
- CDC42BPA (CDC42 binding protein kinase alpha)
- CDK3 (cyclin dependent kinase 3)
- CDKN1A (cyclin dependent kinase inhibitor 1A)
- CELSR3 (cadherin EGF LAG seven-pass G-type receptor 3)
- CEP164 (centrosomal protein 164)
- CHST3 (carbohydrate sulfotransferase 3)
- CLEC7A (C-type lectin domain containing 7A)
- CMPK1 (cytidine/uridine monophosphate kinase 1)
- CNOT4 (CCR4-NOT transcription complex subunit 4)
- COA1 (cytochrome c oxidase assembly factor 1)
- COPE (coat protein complex I subunit epsilon)
- COX7B (cytochrome c oxidase subunit 7B)
- CRB1 (crumbs cell polarity complex component 1)
- DDX5 (DEAD-box helicase 5)
- DIMT1 (DIM1 rRNA methyltransferase and ribosome maturation factor)
- EID1 (EP300 interacting inhibitor of differentiation 1)
- EIF5A (eukaryotic translation initiation factor 5A)
- ENPP1 (ectonucleotide pyrophosphatase/phosphodiesterase 1)
- ESRP2 (epithelial splicing regulatory protein 2)
- ETV7 (ETS variant transcription factor 7)
- FGA (fibrinogen alpha chain)
- FNDC11 (fibronectin type III domain containing 11)
- FXYD7 (FXYD domain containing ion transport regulator 7)
- GAPDH (glyceraldehyde-3-phosphate dehydrogenase)
- GINS1 (GINS complex subunit 1)
- GPR85 (G protein-coupled receptor 85)
- HBB (hemoglobin subunit beta)
- HECW1 (HECT, C2 and WW domain containing E3 ubiquitin protein ligase 1)
- HS6ST1 (heparan sulfate 6-O-sulfotransferase 1)
- HTR3A (5-hydroxytryptamine receptor 3A)
- IGFBP1 (insulin like growth factor binding protein 1)
- IGFBP2 (insulin like growth factor binding protein 2)
- LAX1 (lymphocyte transmembrane adaptor 1)
- NMT1 (N-myristoyltransferase 1)
- PHC1 (polyhomeotic homolog 1)
- RASSF2 (Ras association domain family member 2)
- TBP (TATA-box binding protein)
- TGFBR2 (transforming growth factor beta receptor 2)
- URI1 (URI1 prefoldin like chaperone)
- ZWINT (ZW10 interacting kinetochore protein)
